Organism: Homo sapiens
Source: Enrichr library LINCS L1000 Chem Pert Consensus Sigs
Set type: genes differentially expressed after treatment with a drug or compound
Resource: https://maayanlab.cloud/sigcom-lincs/#/Download

Up-regulated or higher (245):
ABCC4, ACSL5, ADA2, ADAM19, ADGRA3, ADGRE5, ADIRF, ADRM1, AEBP1, AFG2B, AGT, AGTR1, ALDH8A1, ALOX5, ANP32E, ANPEP, AOC1, APOL1, AQP1, AXL, AZGP1, BANK1, BCAM, BCL2L1, BGN,
C3, C7, CAPRIN2, CASP2, CAVIN3, CCDC86, CCL19, CCN1, CCN2, CCNB2, CCZ1B, CD38, CD44, CD9, CDC20, CDC42EP3, CDKN2A, CDKN2C, CEACAM1, CEACAM5, CEMIP, CFB, CFI, CH25H, CHN2,
CHODL, CHST2, CLU, CMTM6, COL16A1, COMP, CP, CR2, CTR9, CXCL8, CYBB, CYP4B1, CYTIP, DACT1, DHRS2, DLK1, DOCK9, EHF, EIF1AY, EIF2S3, EIF5A, ELOVL1, ENG, ENPEP, EPCAM,
EPHB2, FABP4, FAM107A, FAM149A, FARP1, FGFR3, FOLR1, FSCN1, G0S2, GDF15, GMPR, GNE, GRK5, HMGCS2, HNRNPH3, HNRNPL, HS3ST1, HSPA8, ICAM2, IDO1, IFI6, IGF1, IGFBP2, IGFBP4, IL17RB,
IL7R, INHBA, ITPKB, KCNJ15, KCNQ1, KRT18, KRT19, KRT23, KRT7, LAMC2, LAP3, LCK, LDHB, LDLRAD4, LGR5, LIPG, LMNB1, LPAR2, LPXN, LSM5, LTF, MAGEA12, MAGEA3, MAGEA6, MAMLD1,
MAOB, MARCKSL1, MDK, MECOM, MED28, MICAL2, MICALL2, MICB, MMP9, MRPS30, MSL2, MSLN, MT1E, MT1F, MT1G, MT1M, MYH11, NFE2L3, NINJ2, NME7, NMU, NNMT, NOS3, NSD2, NT5E,
ODC1, OTULINL, P2RX5, PARP12, PAX5, PCP4, PDE4A, PDZK1, PHLDA1, PLAAT3, PLAT, PLEKHB1, PLPP2, PODXL, POSTN, PPARG, PRAME, PROM1, PRR5L, PSIP1, PSMB9, PTGER2, PTPRN2, PTX3, RABGAP1L,
RANBP6, RBP1, RCL1, RELB, REPIN1, RESF1, RFTN1, RGCC, RGS16, RNF19B, ROCK2, RPA3, RPIA, RUBCNL, S100A2, SAMSN1, SCGB2A1, SERPINA1, SERPINA5, SERPINE2, SKP2, SLC14A1, SLC15A2, SLC20A1, SLC35D1,
SLC39A8, SMURF2, SNAI2, SOBP, SORD, SORL1, SOX9, SPARCL1, SPON1, SPRY2, SSR3, STK17A, TACSTD2, TAP1, TCF21, TCL1A, TFF3, TGFA, THBS1, TIMP1, TMEM158, TMEM176A, TMEM176B, TNFAIP6, TNFRSF11B,
TOR4A, TPPP3, TRAF3, TRH, TRIM8, TSPAN4, TSPAN5, UCHL3, UCP2, UGT2B28, UROD, UXS1, VCAM1, VEGFA, VOPP1, WFDC2, WT1, ZFP36L1, ZNF423, ZWINT

Down-regulated or lower (243):
ABCG2, ADGRG6, AGR2, AKR1B10, ALDH1A1, ALDH3A1, ALDH7A1, ANO10, ANO3, ANXA1, AOPEP, APOD, ARHGAP12, ARHGAP32, ARHGEF3, ARPP19, ATF3, ATF4, ATP5MC2, BASP1, BEX1, BLNK, BSG, CAB39, CADM1,
CALD1, CALML3, CALML5, CAP2, CARHSP1, CASD1, CASP10, CAV1, CAV2, CCDC92, CCNB1IP1, CDC25B, CDH19, CDSN, CEACAM6, CHEK2, CHGA, CIAO3, CITED1, CITED2, CLCA2, CNTNAP2, COBLL1, COL5A2, CORO1C,
CPD, CRABP2, CRCT1, CRISP3, CRYAB, CST6, CSTA, CTSC, CTSG, CWH43, CYP1B1, CYP24A1, CYP51A1, DAPK1, DDIT4, DEFB1, DEFB4A, DEGS1, DIO2, DNAJC12, DSG1, DUSP5, EEF1A2, EFNA1, EPB41L3,
ETFDH, EXOSC4, FBXW7, FGA, FGB, FGF13, FGG, FHL1, FLRT3, FOSL2, FSD1, G6PD, GABBR1, GJA1, GLA, GNPTAB, GPM6B, GPNMB, GSTA4, GULP1, HAL, HEBP2, HOPX, IDI1, IFNGR1,
IL18, IMPA2, INA, IRS2, IVL, KLK5, KMO, KRT1, KRT16, KRT2, KRT81, KYNU, LDOC1, LMO4, LTA4H, LUM, LY6D, MDFIC, MGST3, MREG, NDRG1, NDRG4, NEDD9, NEFM, NEK7,
NELL2, NFATC3, NLRP2, NME4, NPTX2, NR0B1, NR3C1, NRCAM, NUDT11, NVL, OPN3, P4HB, PBX1, PCNA, PCSK2, PDCD4, PDLIM1, PDLIM2, PDZD2, PDZK1IP1, PEG10, PENK, PERP, PEX11A, PGD,
PI3, PITX2, PJA2, PKP1, PLIN3, PMM2, PNMA2, PON2, POPDC3, PRKCH, PTP4A1, PTPN13, QKI, QPCT, RAB11FIP1, RAB38, RALGDS, RARRES1, RBPMS, REEP1, RETREG1, RHCG, RHOC, RNASE2, RNF130,
RPL10, RPS5, RTL8C, S100A10, S100A7, S100A8, S100A9, SCEL, SCGB2A2, SERPINB2, SERPINB3, SERPINB4, SERPINB7, SERPINB8, SH3GL3, SHTN1, SI, SLC25A14, SLURP1, SMPDL3A, SPINK2, SPINK5, SPP1, SPRR1A, SPRR1B,
SPRR2B, SPTSSA, SRC, SSR4, ST6GALNAC2, ST6GALNAC5, STAT4, STMN2, STOM, SUCLG1, SVIL, SYBU, TAGLN2, TENT5A, TFAP2C, TFPI2, TKT, TLE4, TM4SF1, TM4SF20, TM4SF4, TMEM135, TMEM230, TMEM45A, TMPRSS11D,
TMPRSS11E, TNFRSF1A, TOX3, TPD52L1, TRIB3, TRIM16, TSPAN13, TSPO, TUBA1A, TUBB2A, TUBB6, TYRP1, UCHL1, YME1L1, YPEL5, ZFAND5, ZFP36L2, ZNF750

Gene list: TL-32711
